Gene set: EMF-sumo1-8
Species: Homo sapiens
Database: Enrichr library LINCS L1000 Chem Pert Consensus Sigs
Set type: genes differentially expressed after treatment with a drug or compound
Resource: https://maayanlab.cloud/sigcom-lincs/#/Download

Up-regulated or higher (248):
LPXN, SULT1B1, ID1, BMPR1A, CYB5R2, DEFB1, STAB1, ARHGEF40, IFI16, JAM3, DHRS2, RAB40B, ATP8B1, TOR1A, SCO2, ZNF512B, PEG10, TXNDC9, FGL2, SAMSN1, SIRPA, FRZB, LPAR1, CXCL14, PRSS3,
RABEPK, ANP32A, PPP1R13B, FABP4, TLR4, KRT14, CHMP6, ADAT1, SLC24A3, CXCL13, RRS1, AIM2, PALMD, MSLN, DDB2, LGALS3BP, NES, RPS6KA1, P4HTM, ELOVL1, PWP1, NDUFB2, CHST3, NFIB, CDH2,
KRT10, TIMM17B, IL6R, PXMP2, MCAM, PPFIBP2, GSPT2, PPOX, ELK3, SLC43A3, L1CAM, EPN2, PLBD1, ADORA3, CDC25A, SCG2, FLT3, ALDH2, PIK3CD, KRT1, FABP6, NMI, SPRY4, MT1F, DIP2C,
CARD10, MFAP4, HAUS2, OXTR, XPO7, CADM1, LMO2, UBE2E3, TSPO, CORO1A, ARHGDIB, ZNF544, RARRES2, GINS1, THBD, HCLS1, SRPX, PLLP, FAR2, PRKCA, SLC35E3, TRIM9, MUC16, MRPS11, OXA1L,
SH2B3, ACAT1, ADIRF, LOXL2, AQP8, SCAND1, CALML5, DDX21, RNASE2, FABP7, SRI, TOR3A, PPIF, PPP1R14B, MT1X, STEAP3, FEN1, CRELD2, RGS5, ARMCX2, TSPAN8, MGP, TFPI2, CNDP2, PIP,
SYNGR2, CKLF, SLC2A5, ALPK3, CYBA, HGSNAT, NMNAT2, CD9, CBFB, PADI2, SMAD1, NPY1R, SLC20A1, TYRP1, PNO1, RNASET2, TRAPPC3, NUP85, MX1, BMP2, CXCL12, DOK5, TRAF3, SYNM, MRPL12,
NME3, ADGRG6, COL6A1, ID3, KLHL21, FABP5, MARCKS, ZNF652, IL13RA2, RFX5, EIF2S3, CTSC, SNX11, KBTBD11, TMX2, TPK1, CNPY3, ARHGAP32, MAGEA3, FCGBP, MT2A, GPX1, SPARC, NUP93, ISG15,
SLC26A2, GAP43, TRIM14, CD93, UBE2G2, CAPN6, FOSL1, RFTN1, TMEM45A, SLC75A1, CX3CL1, EPB41L4B, MT1HL1, AKIRIN1, MAB21L2, DLK1, TNS3, NT5DC2, ICAM2, ZNF160, PPP2R1B, MRPL15, HBB, SEMA5A, IKZF1,
INTS3, FGFR1, CX3CR1, JCHAIN, REC8, EIF5A, DUSP7, LY86, SNX7, PTHLH, ISOC1, SRSF1, MT1E, PNMA8A, RNASE3, TMEM223, TMEM109, GPM6B, SH3TC1, SMC2, CCND1, MAGEA6, RTN1, SYNDIG1, PRPF4,
GTF2E1, THAP11, KIF1A, DPH2, NETO2, MX2, AQP3, MAGEA12, ALOX5AP, HSPA14, EPB41L3, COX7B, CNMD, MT1H, SRM, PRPS2, CHMP7, HSD17B2, SEL1L3, JPT1, LSM5, PRRG1, LIMCH1

Down-regulated or lower (238):
PCBP2, LTF, BTG1, TPM4, PPL, CCL18, CDH1, WASF1, AHCYL1, SAT1, SMYD3, AMDHD2, OSER1, SRC, APOC1, NDNF, NFIL3, CDC42EP3, ME1, S100A8, PPP1R15A, MYC, SLC3A2, DPP4, CHI3L1,
AKR1C3, RSRP1, KDELR1, ABCG2, ARPP19, PRG2, TMEM267, GREB1, ENPP2, OSR2, BLVRB, CD52, EPHX1, SFRP4, LRRC15, CPA3, TSC22D3, CST1, HSPA6, NUCB1, CTH, MICB, TMOD3, TRIB3, MYO6,
SCGB2A2, NUPR1, NPR3, MSMO1, ATF3, SERPINF1, AGR2, LEF1, HMGCS1, G6PD, MRPS2, TPSB2, MMP3, TPSAB1, ABHD4, TNFRSF14, PAWR, PPM1H, CAMP, CES1, SORBS2, S100A9, DHCR24, NID2, TMEM135,
MDFIC, GYPC, EIF2AK1, CHAC1, S100A10, PTPRM, NDRG1, RNMT, PDGFRA, TSC22D1, ACSL1, ALDH1A1, ASNS, SYT1, FOXA2, EPS8, GMPR, CCN2, LRBA, GLO1, NEU1, NUDT4, PLEKHF2, STK26, ZNF277,
CLDN7, PRF1, TES, S100A12, TNNT1, PFKM, SPRY1, GDF15, ANXA4, GLUL, ACOX2, PAK1, CA11, GBE1, CLIC3, CDK7, DOCK9, CSGALNACT1, CLIC5, SYNE2, CYP51A1, SERPINB1, DLX5, EPCAM, PGC,
SLC7A8, PPA2, MLPH, RAP1GAP, NPC2, NQO1, SETD5, LGR5, ARID1A, ELOVL5, MMP9, F5, CBLB, TTC3, EEF2, FOXE1, CDK6, DHRS3, IFRD1, NEDD9, CREG1, TGFBI, CFB, RASGRP1, SLC27A2,
CST3, EIF2AK3, DACH1, GJA1, CCN5, CD46, PDZD8, RAB4A, CERS6, CDS1, HSF2, JUP, YES1, S100P, CLDN4, YBX3, ADH5, STAP1, CCNB1IP1, CYP4F11, AKR1B10, HMOX1, KLHDC2, SCML1, CTSL,
CRABP2, PCK2, ZNF217, PCSK2, PI4KA, ZBTB18, TPST2, LGALS3, FZD6, INHBB, COMP, PNKP, SQLE, ATF4, ACOT13, HBP1, CEMIP, GPX2, NRGN, AEBP1, ANO3, PLD3, ELL2, ENC1, TACSTD2,
SCGB1D2, KLF2, SLC7A11, PDZK1IP1, SH3YL1, ARID4B, LGALS8, ABCC1, GCLC, DDIT3, SQSTM1, MYO1B, RSL24D1, CCNG2, SCD, LCN2, ALDH3A1, DSP, WNT5A, TOX3, QPCT, HERPUD1, PTCH1, RNF19B, HSPG2,
SERPINH1, IFI30, RHOB, MMP1, FOXO3, GABARAPL1, KRT23, LRP10, INSIG1, CYP1B1, GADD45B, ANKRD10, MMP12
